# Cell-essential genes in MDA-MB-453

Organism: Homo sapiens
Source: BioGRID ORCS
Library: Human CRISPR Library v.1.1 (CRISPRn, knockout, Cas9)
Format: Pool, negative selection
Genes scored: 17995
Analysis: BAGEL
Hit criterion: Score.1 (Bayes Factor) > 0.0
Study: Behan FM (2019), PMID 30971826

Genes with a Scaled Bayesian Factor (BF) greater than 0 were identified as fitness genes (hits) for this cell line in this CRISPR screen. The modified BAGEL analysis computed gene-level BFs by the sgRNAs by averaging them instead of summing them. A 5% FDR threshold was used.

Hits (931):
UBL5, ISCA1, RPL18A, SF3B5, VPS25, TPX2, SNRPE, RPS4X, RPS28, RPS14, RPL6, RPA1, RGPD6, RAN, PSMA6, PCNA, SNU13, MAT2A, BCL2L2-PABPN1, SNRPF, GYPE, CCND1, DYNC1I2, PLK1, SARS1,
RPS12, PHF5A, SPC25, RPS23, SPC24, RPL34, RPS15, NAA38, PRPF31, CDC6, CDK4, CDC27, RPS3, POLR2B, XAB2, NPIPA5, POLR2A, SNRPG, SNRPD3, H2BC9, THOC2, PSMC2, RPL13, ERBB3, PSMD11,
RPL11, KIF11, WDR33, ATP6V1A, RPS18, PPP2CA, DHDDS, DDX56, CCT4, RPL3, ATP6V0C, SRSF3, TCP1, DNM2, RPL26, RPL15, DONSON, BANF1, AURKB, RPA3, ORC6, MCM7, FOXA1, PRELID1, PSMB6,
RPL7L1, RPS11, RPL31, RPL27A, TYMS, H2BC11, CYCS, RPS20, GTPBP4, WDR43, RPL5, RPS7, TUBB, RBM39, PRPF19, PSMB5, EIF4A3, SF3A3, DHX9, RPS21, HMGCS1, EIF1AX, OGT, NAA50, H2AC14,
SF3B3, IGBP1, RBX1, HNRNPK, PSMA1, SF3B6, GSPT1, DHFR, CDK1, RPS5, CDC16, SLC9B1, BIRC5, LRR1, RPL7, PUF60, SNRPB2, EIF3B, PSMB3, PLK4, EFTUD2, NIP7, SRP54, SNRPD1, LTO1,
CDC23, SCAP, COX17, NEDD8, YRDC, RPS8, CENPM, UBA52, RRM2, SKP1, PRAMEF5, PSMB1, ARCN1, TICRR, SMU1, RPL17, NCAPG, CHMP2A, DTL, LSM7, PRAMEF6, SNF8, BUD31, RPL30, PSMA7,
SBDS, PSMA3, NAPA, ANKLE2, ATP2A2, TUBGCP3, PSMC4, CDC7, HAUS3, KCMF1, CTDP1, SNRPD2, PFDN6, H2BC3, POLR2D, PSMB4, PIK3CA, CDC20, CSE1L, PRPF38A, DARS1, VDAC1, MAD2L1, ANAPC10, COPB1,
NDC80, ABCE1, RPL32, SNRPA1, PSMD1, VPS28, RPL37A, COX7B, CHEK1, CCT6A, SUPT16H, KRTAP5-10, TNP1, CCT2, POLR1F, RPS24, CDC5L, POLR2L, RRM1, RPL36, PSMD6, TUBG1, CDK11A, NSF, RPS19,
PSMA2, FAM86B1, CKAP5, PSMC6, ERH, CRNKL1, NARS1, SEC61G, TXNL4A, RPL8, HSPA9, H3C13, POLR2C, ADH5, GATA3, PSMB2, GTF2B, GOLGA8R, KIF23, ATP5F1D, COPB2, SNX6, POLR3A, SEC61A1, VCP,
YBX1, PHB2, WEE1, DYNLRB1, GINS1, DTYMK, MED31, DLD, RPL23, EEF2, CPSF3, MED11, MT1H, SEM1, SPDEF, RPAP1, FAU, RPL14, ANAPC1, COPA, URI1, ATP6V1H, SNRPB, LSM5, PAFAH1B1,
RPL12, CENPK, LEMD2, SF1, NPLOC4, IARS1, RPS16, LARS1, SMARCE1, HEATR1, SCD, RNF113A, CDC123, TOP2A, GINS2, LIAS, SPDL1, IMP3, RPL19, RBM22, TBC1D3F, MT1E, EIF3A, RAD51, STYX,
MCM2, CCNH, PIGY, AKIRIN2, PPP1CB, USP39, MAP1LC3B, VNN2, RPS13, RPS9, CCT7, RPL10A, EIF5B, KMT2D, PMPCB, RHEB, POLR2E, PRELID3B, NUP93, DUT, RPA2, CCT3, TMSB4Y, SNRNP200, LCE1E,
SCFD1, TSG101, CKS2, SUPT5H, TRAPPC3, NAMPT, RPS6, CLTC, NUDT4, SF3A1, SDAD1, H2BC7, HNRNPL, TRMT11, TPT1, PRPF4, KIF18A, FGFR4, RPS15A, PSMD3, LSM3, UBE2I, CWC22, SART1, SF3A2,
ESPL1, NUP155, PRPF40A, PSMD12, INTS9, PDPK1, PPIAL4G, KRTAP9-4, SMARCB1, POLR2G, PLRG1, CDT1, UBB, SNRNP27, KPNB1, AARS1, DHX8, RPS29, FCGR1BP, EIF3I, PPWD1, DHFR2, MEPCE, NUP98, CDC26,
RUVBL2, TUT1, XRCC6, MRPS11, PTMA, UTP11, CENATAC, PGAM4, CDK9, LCE1F, RPL21, POLR2F, RPLP1, SEH1L, TRMT10C, RUMY4, UTP15, EIF2S2, POLD1, MED14, RPGRIP1L, RBMX, RINT1, ENY2, PHAX,
PRPF3, DHX37, CTAG1B, RACK1, NOP16, CNOT7, H2BC4, FAR2, FECH, COPS2, COX4I1, WDR12, ATP5PB, H2BC15, EIF3F, ATP5F1A, TCEAL7, NEDD1, RPL27, RUVBL1, NCBP1, SMNDC1, NSA2, INTS11, AHCTF1,
TUBGCP4, NUS1, MCM5, ATP6V1B2, RPL29, DDX18, MIS12, GPN2, ATP6V0D1, MED20, CENPE, RPLP2, PSMA5, TRAPPC8, UFD1, PSMD4, AQR, NUDT21, RACGAP1, HINFP, MED28, PCGF1, RBBP6, ERBB2, SON,
IDH3A, SLC39A10, PYROXD1, ZNF429, H3C15, MCM6, CCT8, BKGD, PSMD14, GNL3L, IKBKG, NXF1, NDUFC2, TSNAX, RPSA, FGG, RPL35, MAK16, RPS25, ARL2, ARHGAP42, NUTF2, DPH3, YKT6, DHX16,
RPLP0, CCT5, MRPS21, FAIM, COX6C, MICOS10, C1orf87, GTF2E1, ATP6V1E1, SIN3A, EIF3D, NIFK, NDE1, EAPP, VPS4B, PCBP2, PPP1R10, POC1B, UROD, RANGAP1, MED22, NEK2, GCA, PSMC3, TCERG1,
BUD23, YIPF7, TBP, PPIL1, TARDBP, BAZ1B, SRP19, NOL6, SRSF1, SRSF2, PNPT1, RPL18, SMC2, MTBP, TRIM49D1, CENPN, TUBB8, CCNC, SART3, DEXI, PSMD7, LUZP2, LCE2A, COX6B1, NDUFB9,
SCGB1C1, NUP88, DHX15, DEFB129, NUCLEOLIN, H3-4, ANKRD30A, TUBA1C, XCL1, PSMA4, TANGO6, SMC4, NDUFA11, USP5, TMPRSS15, KIF4A, ELL, LSM4, GTF2F2, TSR2, RFC5, SUPT6H, PFDN2, ISCU, ATP5MF,
PAM16, ZNHIT2, RABGGTB, LSM2, DEFB125, CHMP7, PIK3C2A, MDN1, HAUS5, RPAIN, POLR1B, COX16, XPO1, CDCA8, UGT1A5, PLAC9, UQCRFS1, NMD3, ECD, YAE1, MST1, HNRNPA1, GRPEL1, WDR74, RPF2,
IK, VCY, KDELR3, SDE2, CDC45, RAD17, PSMC1, MBTPS1, MASTL, ANAPC4, PCID2, KARS1, LIN28B, SNRNP70, NDUFB3, MRPS35, CFAP96, H2AC20, NPAT, MRPS9, CCNK, NFYC, CLP1, TRIM61, PRIM1,
MMAA, RMI1, YARS1, RPL22, AKTIP, ZCCHC9, TMED2, NUF2, SSX4, DEFB114, H3C14, MRPS28, PLEKHM1, SKA1, RTN4IP1, DEFB103A, TFAP2A, POLR2H, SSRP1, CSH1, KRTAP4-11, SNAPC2, ZNF141, NRBF2, SNRNP25,
H2AC17, PRPF6, TMEM50A, F8A3, MRPL45, RNMT, MED30, EIF3M, GEMIN5, TFAM, EIF3G, ELAC2, SLC4A7, UXT, ATP5F1B, ACTR3C, FSAF1, ZNF267, CDC37, SGO1, COPS8, EIF2S1, EIF4E, TCOF1, YPEL5,
SMC3, COPS5, BRD4, COPG1, USP17L5, EIF2B4, HIBCH, RPS27A, MUC20, PRPF18, UGT1A9, PTTG1, C9orf85, FBXO5, SLU7, U2AF1, SLC31A1, RCC1, RAD21, PIGH, MCM4, DR1, CLNS1A, YJU2, RPL13A,
PABPN1, ELOB, GPR160, SFPQ, NDUFS1, TTC1, SS18L2, HIGD2A, RLIM, LARP7, COA5, MTMR2, TIMM23, FPGS, CFAP298, LCN8, PRDX3, SRBD1, NCAPH2, U2AF2, PDCD11, LAS1L, H2AJ, DYNLT2B, TMSB15A,
TFAP2B, BCLAF1, DDX47, TARS1, H2BC6, ECT2, MMS22L, MRPL43, INCENP, NXF3, NRDE2, RING1, CTR9, MAGOH, SAE1, BCAP29, DDX6, LUC7L3, C18orf32, TTC27, TMEM81, TRAPPC1, SASS6, NDUFS5, PA2G4,
MYC, PHF20, EIF5AL1, UBAP1, ZNF213, INTS13, HMGA1, ARID4B, NDUFB4, H2AC16, CENPQ, HAUS1, HIGD1A, NUP160, SLC38A2, CRHR1, BMI1, RHOQ, TKTL1, SKA3, VPS50, NOB1, NUP214, MDH1, CHMP6,
PGGT1B, PPP1CA, EED, RPL36A, GBF1, AGR3, ATP5PD, HSPE1-MOB4, TCAF1, CRBN, ATP6V1D, TONSL, MZT1, RPL38, COX7C, POLE2, GSTA5, ETF1, CARS1, BRMS1, POTEJ, DAP3, UBE2L3, POLA2, ME1,
YWHAE, MRPL57, CENPW, TADA2B, RBM48, UPF2, H2AC12, KRT12, SELENOK, EIF1, MMGT1, KRTAP9-8, CENPC, CLSPN, IFITM3, ZNF527, CSNK2B, NKAP, UTP23, HMGN5, POLR3B, PSMD2, GGTLC2, STX18, NAA16,
PAF1, SLC5A12, CCDC152, NDUFB7, CIT, RNPS1, SCAF11, EIF5, PTP4A1, POLR1H, RGS13, ABCF1, KDM5B, SSU72, MPHOSPH10, VTA1, RBM7, LETM2, COPZ1, VMP1, SKA2, RBMX2, DEFB128, NDUFAF1, GAK,
SERINC4, SDHC, HEPN1, SLC39A12, GINS4, PSMB7, RRN3, ITIH1, DENR, GFM1, HSF2, SKAP2, LYSMD1, ACTR10, GPR176, KRTAP5-1, SRSF7, MCM3AP, PGD, RBM14, HAUS4, BRIX1, MRPL21, PKMYT1, WDR70,
HBS1L, SPANXC, KRTAP22-2, SAP30BP, MARS2, GPN1, TAS2R50, USPL1, NOP58, TFDP1, MTREX, PCDHA8, BCL2L1, ACO2, CD300C, ARL3, INTS8, NPM1, TOP3A, ZNF335, PSMG3, PRMT1, NMI, ATF2, NCBP2,
PPP6R3, PPP1R8, DCTN5, ZBED8L, H2AC19, GSTA2, TBC1D19, SMG7, CEP112, ADAR, TXN, ANAPC5, SF3B2, CCDC107, RBM25, PYURF, ALYREF, UBE2D2, MFAP1, ACTR2, DDX52, RIOK1, AKAP19, ZNF98, MRPL27,
TRMT112, ESS2, CCNT2, DNAJC9, GTF2A2, BDP1, TOMM7, TTC19, PIGB, PREPL, NCAPH, NCAPD2, GTF2E2, RNPEP, LIN52, KRTAP4-6, DYNC1H1, LGI1, DLG1, TUBB4B, KRTAP5-8, SPOUT1, U2SURP, NDUFS3, NDUFA2,
TOMM22, CSH2, PEX5, ATXN10, PISD, SLC44A5, KDM2A, THAP1, PWP2, NT5C3B, SNAPC4, BRF2, UTP20, APC, CENPA, SLC35A3, SNUPN, HNRNPC, CRISP1, GNL3, ARL8B, NFATC2IP, CEP290, TNPO3, COPS6,
G6PC2, IPO13, CHD4, POLR3F, UBR4, H2BC8

Cells: MDA-MB-453 (Mammary Gland Tumor Cell Line)
Setup: Timecourse, 14 Days
Phenotype: cell proliferation
